Organism: Homo sapiens
Source: Harmonizome dataset Tahoe Therapeutics Tahoe 100M Perturbation Atlas
Set type: drug perturbation
Association: gene-drug perturbation associations by differential expression of gene following drug perturbation
Measurement: gene expression by RNA-seq

Increased expression (100):
- AREG (amphiregulin)
- YBX1 (Y-box binding protein 1)
- RPS4X (ribosomal protein S4 X-linked)
- NACA (nascent polypeptide associated complex subunit alpha)
- RPS12 (ribosomal protein S12)
- YWHAG (tyrosine 3-monooxygenase/tryptophan 5-monooxygenase activation protein gamma)
- PNN (pinin, desmosome associated protein)
- ERRFI1 (ERBB receptor feedback inhibitor 1)
- EDN1 (endothelin 1)
- NCEH1 (neutral cholesterol ester hydrolase 1)
- RPS23 (ribosomal protein S23)
- SET (SET nuclear proto-oncogene)
- TMEM41B (transmembrane protein 41B)
- EPHA6 (EPH receptor A6)
- TNFRSF12A (TNF receptor superfamily member 12A)
- PSMA7 (proteasome 20S subunit alpha 7)
- ANKUB1 (ankyrin repeat and ubiquitin domain containing 1)
- KMT2D (lysine methyltransferase 2D)
- VCL (vinculin)
- PCM1 (pericentriolar material 1)
- BTBD10 (BTB domain containing 10)
- ARID1A (AT-rich interaction domain 1A)
- RACK1 (receptor for activated C kinase 1)
- TBK1 (TANK binding kinase 1)
- MORF4L2 (mortality factor 4 like 2)
- DCAF7 (DDB1 and CUL4 associated factor 7)
- CPOX (coproporphyrinogen oxidase)
- AKAP9 (A-kinase anchoring protein 9)
- CNRIP1 (cannabinoid receptor interacting protein 1)
- HEXIM1 (HEXIM P-TEFb complex subunit 1)
- RPL23 (ribosomal protein L23)
- CRY1 (cryptochrome circadian regulator 1)
- RPL21 (ribosomal protein L21)
- STAT2 (signal transducer and activator of transcription 2)
- OXR1 (oxidation resistance 1)
- MAP3K7 (mitogen-activated protein kinase kinase kinase 7)
- MT2A (metallothionein 2A)
- CEP95 (centrosomal protein 95)
- SRP14 (signal recognition particle 14)
- ZSWIM5 (zinc finger SWIM-type containing 5)
- ACTR3 (actin related protein 3)
- WDR26 (WD repeat domain 26)
- SRF (serum response factor)
- NEK2 (NIMA related kinase 2)
- RPL17-C18orf32 (RPL17-C18orf32 readthrough)
- RRM2 (ribonucleotide reductase regulatory subunit M2)
- CLDND1 (claudin domain containing 1)
- RPS6 (ribosomal protein S6)
- KCTD3 (potassium channel tetramerization domain containing 3)
- KDM7A (lysine demethylase 7A)
- RAB28 (RAB28, member RAS oncogene family)
- PABPC1L (poly(A) binding protein cytoplasmic 1 like)
- FN1 (fibronectin 1)
- EGR1 (early growth response 1)
- NDUFS5 (NADH:ubiquinone oxidoreductase subunit S5)
- RPL36 (ribosomal protein L36)
- COX6A1 (cytochrome c oxidase subunit 6A1)
- INCENP (inner centromere protein)
- NUDCD2 (NudC domain containing 2)
- RPL12 (ribosomal protein L12)
- NFE2L1 (NFE2 like bZIP transcription factor 1)
- NDUFC1 (NADH:ubiquinone oxidoreductase subunit C1)
- NPAS2 (neuronal PAS domain protein 2)
- RPS26 (ribosomal protein S26)
- NUMBL (NUMB like endocytic adaptor protein)
- RABGEF1 (RAB guanine nucleotide exchange factor 1)
- HNRNPA3 (heterogeneous nuclear ribonucleoprotein A3)
- COX20 (cytochrome c oxidase assembly factor COX20)
- ANK3 (ankyrin 3)
- RNF128 (ring finger protein 128)
- ZNF146 (zinc finger protein 146)
- CEP70 (centrosomal protein 70)
- AGGF1 (angiogenic factor with G-patch and FHA domains 1)
- UBE2C (ubiquitin conjugating enzyme E2 C)
- NOP2 (NOP2 nucleolar protein)
- APRT (adenine phosphoribosyltransferase)
- SMAD4 (SMAD family member 4)
- FAM120A (family with sequence similarity 120 member A)
- PRKRA (protein activator of interferon induced protein kinase EIF2AK2)
- PDK4 (pyruvate dehydrogenase kinase 4)
- SUPT6H (SPT6 homolog, histone chaperone and transcription elongation factor)
- PABPN1 (poly(A) binding protein nuclear 1)
- ZNF251 (zinc finger protein 251)
- LPCAT1 (lysophosphatidylcholine acyltransferase 1)
- ROMO1 (reactive oxygen species modulator 1)
- DNAJB14 (DnaJ heat shock protein family (Hsp40) member B14)
- INO80E (INO80 complex subunit E)
- ITPKC (inositol-trisphosphate 3-kinase C)
- SIN3A (SIN3 transcription regulator family member A)
- MRGBP (MRG domain binding protein)
- TSPYL2 (TSPY like 2)
- UQCRH (ubiquinol-cytochrome c reductase hinge protein)
- MINK1 (misshapen like kinase 1)
- TIGAR (TP53 induced glycolysis regulatory phosphatase)
- ATP5MK (ATP synthase membrane subunit k)
- IGF2 (insulin like growth factor 2)
- KLF9 (KLF transcription factor 9)
- COXFA4 (cytochrome c oxidase associated subunit FA4)
- TTC9C (tetratricopeptide repeat domain 9C)
- RTN4 (reticulon 4)

Decreased expression (100):
SEMA3A, NLGN1, VIM, MMP12, ROBO2, DPYD, DST, GAPDH, ERBB4, PCDH7, CELF2, SLC2A3, HMGA2, LRRTM4, PDE4D, ALDH1A1, SEMA3C, HSP90B1, NAP1L1, CUBN, EHBP1, USP34, AHNAK, RERE, HSPA5,
SMURF2, SERPINB2, RASAL2, TRIO, CLDN1, TAS2R14, BIRC6, SLC38A2, HSP90AA1, DLC1, H1-0, ERC1, ZNF804A, MDM2, SRGAP1, MGAT4C, NR5A2, ADGRG6, SYT1, CARD16, BIRC3, HERC4, CRIM1, ERO1A, PARD3,
RABGAP1L, DCBLD2, NF1, ASPH, EIF4G3, ZFAND3, TBL1XR1, ZBTB20, PGK1, IMMP2L, RIMS2, SCD, IFIH1, LPP, XPO1, HNRNPA2B1, SNCA, NEBL, LRBA, FSTL5, YAP1, LRPPRC, TENM3, ZNF638, AP3B1,
HNRNPU, KCNQ5, MED13L, MACF1, CMIP, CCND1, FNDC3B, ANKS1B, PTGES3, CANX, ZSWIM6, BCHE, PDGFC, PTK2, AKT3, HDAC9, LOC112694756, BMPR2, VTI1A, ERBIN, HMGA1, TBC1D5, DTNA, ACTG1, PACS1

Gene set: Econazole_A-427
Econazole perturbation in A-427 cell line (Tahoe Therapeutics)
